# GSE172458 0 V 1 CISPLATIN HUMAN

Organism: Homo sapiens
Source: Enrichr library RummaGEO DrugPerturbations 2025
Set type: genes differentially expressed after treatment with a drug or compound
Resource: https://rummageo.com/

Up-regulated or higher (959):
NUDT21 VCX3A ANO6 ERAP1 LGALS12 LGALS3BP GPCPD1 BAHCC1 FLT1 AKR1C3 PDGFRB SHROOM3 NOX4 ZC3H12A AMZ2 BACE1 DUSP12 CYP51A1 KDM2A PLXND1 SLC39A8 WNT5B ARHGAP25 CAND1 SCML1
CPXM1 PREX1 CHORDC1 INSYN2B UBXN7 EIF2A TEAD1 CLDN12 DVL3 STEAP2 TNFSF11 CAV1 KIF3A ITM2C MSI1 NACC2 AMER1 SOD3 CARNMT1 FCHSD2 PGRMC1 ANKIB1 TMX1 CDH13 CDH2
SH3RF2 C11orf58 AGK CDC27 EPB41L5 GNPDA1 ZCCHC2 SIRT3 NFATC2 ILDR2 PLS3 APLP2 SIAE AK3 TMEM62 PNPO KLF11 TCP11L1 NDFIP1 FUCA2 SREK1 CALU VPS53 BTBD10 PARP11
IGSF3 INAFM2 FRAS1 CCDC82 TRIM44 DCAF12 ZEB1 MARK1 AUTS2 GBE1 ARID1B SPCS3 CLEC1A COL5A1 WWC1 PARP10 ASPH TRIM22 KLF3 DENND5B RRAGD GASK1B ADGRA3 PRCP CEP63
PDK3 PSTPIP2 TMED5 ACSL1 ANXA1 PAWR SEPTIN11 GALNT15 SERPINA2 NSD2 BTG3 LDLR CMPK1 ARL2BP ANGPTL2 TTC38 KIAA1549L TOR4A TTC3 CAV2 TRIM55 TPM2 HSD17B12 PDIA6 SULF2
UBOX5 AP5B1 DNMBP NOTUM MTCH2 LOX CSNK1G1 LOXL2 ZNF518B ANXA5 TMEM167B OSBPL9 MTA2 BORCS5 CYTH4 DCTD TMEM65 UHRF1 IGFBPL1 ERLIN2 ZBED4 CADM1 POLH LMAN1 SLC5A3
PRTG RAD52 MBNL1 IL13RA1 ZNHIT6 DBF4 ZMAT3 DNM1 CTNND1 MYBL1 FAM133B ETS1 DENND2A CELF2 EFEMP2 LHFPL1 LYPD1 MCFD2 MMP9 PTAFR VRK2 ANXA2 UTRN XRRA1 BAG3
SERPINB9 DDB2 IL17D DNAJA1 VEZF1 MAGEB2 COL4A5 TRAF3 CHST11 ARHGAP5 MOSPD2 HYI ITPRIPL2 ARCN1 GNG5 PEG10 NMD3 DHFR AHDC1 BAG2 PPP6C USP40 LARP7 TAB3 PGM3
RFLNB GTPBP10 MPZL1 VCX SH3KBP1 DNAJC6 HMCES TGFBI NEK9 SUFU USP2 ELAVL2 RASGRF2 PSMA1 CIZ1 NPHP3 DCAF17 MBTPS2 FBXO30 MYL9 TRAM2 SSR1 SETX ACER3 KLHL2
CLNS1A OR2K2 PRKX RHOT1 TNIP1 PDE3B CYGB TNFRSF9 C1GALT1C1 PRKACB ATP12A CYSLTR2 MFAP3 RNF38 CFL2 ITGB1 FAM135A KCNH8 TOP6BL CNOT6L UBR1 SMC5 CCDC93 ZNF626 CHD1
PTPRM UFL1 COTL1 HDAC9 SEC24B SIM2 LTBP1 RBM20 MEIS1 SULT1C4 SLC2A14 NPRL2 ECI2 FOXJ2 CRISPLD1 DSE ZCCHC24 TET3 FSTL1 PAQR3 SETD3 C1orf198 PFN2 STIM1 LITAF
CCND1 IL6ST DYNLT3 UBE4A TTC17 DNAJB5 MAGEC1 WT1 PKM HPGD TRRAP HCCS SPARC WNT10B SCMH1 VWA8 GGH BLMH DYRK2 CELSR2 LONRF2 SDC4 KIAA1217 CNTN2 F3
PLXNB2 ITIH5 MED12 SLC2A12 SOCS2 PLXNA2 SLFN13 PPM1D LSAMP FOSL2 ARL6IP6 ANKFY1 USP46 ACAP2 TWSG1 LONP2 ALDH7A1 OAS3 NFKB1 SPRED3 HEG1 FOSL1 TSPAN6 NAT10 RAB2A
GALNTL6 CUL4B SDC1 UBE2J1 NABP1 DCLK1 API5 MED13 KIF18A CCDC50 F2RL2 RAB1B CRTAP SPATA20 HJURP STK26 MAMDC2 ARHGEF12 GMCL1 ATPSCKMT MYEF2 CLMP CSF2RB RBM33 GNAQ
QKI TEAD3 TRAF6 TNFRSF21 COL6A1 COPS8 SHMT1 TMEM123 BTG2 TXNDC5 ADAM15 DDAH1 TOX2 TIGAR SALL1 ANK1 ETV6 MPZL2 GLS2 UBE2A CD93 IL32 ZHX2 WLS TP53INP1
NTN1 CTBP1 ITIH4 CALD1 HABP4 EXOC3L2 FBXL5 SDC2 GSKIP POGLUT3 HSPB8 HUNK ATP9A RTN4 HIVEP1 HEBP2 UNKL ETAA1 PCNX1 CFAP69 SGPP1 CENPE CSF1 ENG MKNK1
MAN2A1 NMT2 B3GNT2 UBE2R2 CXCL5 CD3D ZBTB44 PURA MMD NKD1 HCLS1 HNRNPA3 PM20D2 TAPBP FADD FIGN CMBL TIPE1 LRP11 PNPLA4 NT5E RHOD SMURF2 ASAP2 FLII
ITSN2 TAGLN SLC35E2B PARL EIF4G2 CNIH1 MAP4K5 USP21 ZBTB4 HSPBAP1 ADAM9 ARHGAP21 CEP290 NTSR1 TAF2 ITFG1 RDH14 CTSC EXT2 CNTNAP2 UCN2 TMEM164 SLC9D1 DCBLD2 NPTXR
FAM111A PRMT3 WWC3 WEE1 VCAN ANXA3 CXXC4 RHOU CXCL2 AFF4 RGS20 FNDC3A SNX19 MAP3K14 ILK CYFIP2 LIMS4 SLC25A21 CPSF7 NAV3 MARK2 LIF TNFRSF1B TMEM68 SLC25A43
ITPRIPL1 CRIM1 LIMS1 SLC16A2 COL4A1 ADAM17 CCT2 ZC2HC1B ATF7IP2 SLC35D1 ST3GAL6 ITGAV NAV2 CDK17 NFAT5 SUSD1 ZDHHC21 TMEM170A PLBD2 ECM1 YEATS4 DUSP7 DLL1 ARHGEF17 COL7A1
CLCF1 APPBP2 CEP78 JAG1 PACS1 B4GALT1 ETS2 TRAF1 GTF2H1 OSMR IL2RB RBM4 MOB3B THOC2 PIGO MYPN NID1 UBE2G2 SLC43A3 LAPTM5 GFPT2 GNAI2 MEP1B KRIT1 FAR2
INA DNAJC3 MEN1 VEZT PRNP RNF26 TMEM167A EFR3A C20orf144 FTH1 DZIP1 MMAB MTMR6 MARCHF4 CPXM2 DHX32 ARID3A EFHD1 KLHL42 RIPOR1 CDK1 ZFX B3GNT5 SERTAD4 REEP3
POU2F2 MSI2 CCDC117 LAMTOR3 GNG12 PHACTR4 EED COL22A1 GATAD1 RAB3IP SAAL1 FOXL2 CD99 DIP2C EBI3 SRSF12 CEP55 SCGB1D1 NOTCH1 PAPOLA GAB2 SGTB EIF2AK3 USP45 GPR157
RNF169 NAB1 ISOC1 PICALM ORAI2 NFKBIZ PRDM1 ADAM19 TFAM TBX5 PAXIP1 GPC4 MELK NXPE3 AKT1 SOX3 MXRA7 CD248 CLDND1 FEZ2 CTBS IFNGR2 ZNF148 TNFAIP3 CPOX
FNDC3B EHD1 NOL4L PLAT TRIM8 OLA1 DTX4 SACS AMOT MED14 BRIP1 FAR1 SLC4A7 YPEL5 FBXO45 PNPLA6 PPP1CA DNAJB4 SYNPO ZNF621 LATS1 WNK4 FBXO33 PDLIM3 MAP2K4
ANO4 ASB9 CASP7 ELOVL5 KLC3 AFAP1L2 DIP2B PTPRU DPP4 MTERF1 SLC35F5 GXYLT1 TULP4 AKR1B10 CES1 EPN2 GANAB PPP4R3B NUP107 BPNT2 TRIM14 UBE2Q2 SCARF1 PPP3CA SEC14L3
RAP1B MAN1A1 SARDH PKIA CLSTN1 MTDH FKBP9 ABI3 DDX60L RNF145 SETD5 TIMM23 SVIL ZDHHC20 C2CD2 SEC61A2 MASTL SEL1L HIPK2 CPNE3 CD59 SNX18 NECTIN3 CTR9 GALNT10
CMTM7 PHLPP1 ZNF337 EIF2AK4 NHSL2 CFAP58 CHI3L1 USP9Y TMEM50A FRMD6 IGF2BP2 NRCAM PHF21B ZBTB26 SLC35E3 NEIL3 MAP3K21 KLHL4 GPC6 DIPK1A ITPR3 MAN1A2 SLC39A6 SESN1 ADAMTS3
F8A1 IL31RA SLC1A4 MMP14 CSDC2 ACP2 B2M WNK1 TGFB1 RNF43 IGFBP7 AKIP1 ARID1A ACSL4 PPP4R4 HACD2 CD276 RGPD6 NCOA6 GLIS2 MDC1 IFI16 RPS6KA3 ERMP1 TSPAN18
MGAM SPART ZC3HAV1 SLFN5 ABTB2 DGKA GNS OSTM1 IRS4 PRC1 MDM2 CA3 COL4A2 UBL3 SELENOT FRMD4A BGN ERCC4 ZNF512 MEX3A CAPN13 PARP14 PCDHB11 NDRG4 TYMS
SOX5 ZEB2 VPS13B B4GALNT3 PATL1 RAD51C IFT70B CPT1A BIRC2 GDA TMEM131 KSR1 NAP1L4 BOC MSN PNPLA8 PHLPP2 ZFHX3 MTCL1 EFNA5 ADGRL3 SKIDA1 MAGEB1 TMEM87B CENPU
MFAP5 AKAP9 ACTA2 RTP1 CEP43 CBL HERC4 TMEM168 HPRT1 TCN2 GRINA TNFAIP2 CCNY GOLM1 ISCA1 EIF5 PEAR1 FAM177A1 CARD8 CXCL14 NCOA7 IDS CCNI APAF1 ADM
ARMCX5-GPRASP2 BAZ1A TMTC4 LIX1L BCL9L TUBAL3 ATP11B MTURN LONP1 TANC1 NRP2 TLCD5 NFATC1 ZC3H12C ERBIN SHB PIK3C2A MACROH2A1 UBTD2 LEPROT CTHRC1 CENPK SAMD4A SAXO6 PSME1
LTBP3 MTSS2 UTY ACBD5 MIMS2 RSBN1 NEDD4L KCTD20 PIGA ZNF260 WASF1 PAPSS2 FST WDFY3 NPEPPS RNF103 WDR5B ZDHHC2 CXCL1 VPS26A FNBP1 UCP2 LPP CDX1 CDKN2B
STOX2 DICER1 TNFRSF10C NF1 REEP5 SIRPD LRCH2 SERPINB6 SERPINB5 KDSR ARHGEF2 INTS4 KMT2A TAGLN2 IL24 CPEB2 ECE1 SYPL1 OTUD4 EIF4G3 PHF19 NHS LBR CDH4 KCNK17
ATXN1 SLC12A2 OPTN FYTTD1 UBASH3B PGAP1 HPS3 ZFP91 TFPI2 PLOD3 INTS6 RDX KIF5B USP14 EGFR UVRAG NUDT19 TRIO ZC3H14 ALDH2 GSTA4 TKFC EOGT HOXD13 PTCHD4
VANGL1 WDFY2 SRPRA SCYL1 KCTD11 COL8A1 LEF1 QSER1 ATG13 MRPL19 RBM48 MADD DSPP TESMIN DPY19L1 FAM120A AGO2 OBSL1 ZNF423 RPGRIP1 CBFB CEACAM1 ROBO4 HDHD2 ARHGDIB
SEMA3B TSPYL4 SIRPA BRPF3 PDZD2 FERMT2 GLIPR2 ITGA3 PHLDA1 TMEM109 NSUN7 ACBD3 CENATAC HECTD2 COG5 EIF3M METTL21C RAI1 SAXO4 PCDHGA11 ICMT EGR4 TRIB2 TMEM245 YBX3
SRPX2 HAND1 NEDD1 EI24 ERGIC1 CDK6 CXCL8 TENT4B EEA1

Down-regulated or lower (927):
TPRN, ITPA, LPAR4, GLOD5, MEIS3, MYCN, ERP29, ZNF511, PALM3, SLTM, RPS3A, MBD3L2, NUDT14, B4GALNT4, FZD9, FAM162A, PTPN12, EMC10, LHX6, TPI1, TPST2, KIF22, ZNF98, DEFB124, TERF1,
RBFA, GPC3, HYAL4, SNRPN, GSN, ATP6V0B, ARX, SUMO2, FBXL16, RPS12, HDGFL3, TLE1, C2CD4C, SH3D19, PPP1R1A, NLRP4, NLGN2, NDUFB10, IL17RD, RPS26, ECEL1, TARBP2, MYCT1, C14orf119, SNUPN,
CBX3, HYAL2, MPHOSPH6, DPPA2, PFDN1, ADH5, TRIM64, DHTKD1, PPFIA3, CNNM4, NIPSNAP1, RFPL4A, MBD3L3, COX7A2, SLC35D3, NPTX2, NTRK3, PHLDA3, ZNHIT3, PTOV1, BEX3, UBIAD1, ZBTB40, MAGI2, CDC37,
IQSEC2, ATP5PD, ALKBH4, GRM2, GPR160, DTX1, MPPED1, PQBP1, MATK, PSPC1, PIMREG, DPPA4, PRKG1, GUSB, NEFL, KIF21B, UGP2, ATCAY, RPRM, LAMTOR4, PSMD8, RBM42, NCBP2, SLC25A23, SOX8,
TLCD1, MCRS1, MYH14, CRMP1, MCL1, FA2H, NDUFAB1, USP11, RPL35, REEP2, SHD, MRPS15, RAI2, RPL3, FGF17, CYP26A1, URGCP, DCHS1, NSG1, RYR1, CHEK2, SH2D3A, DPEP3, FASTKD4, BICDL1,
MKRN1, ABCC5, TOMM40, PUF60, KLHL18, PRAMEF1, PLEKHA5, ATP6V0E2, CD3E, KAT8, ST8SIA5, SMAGP, IER2, PRELID1, CLDN6, PIPOX, DISP3, PHGDH, UBE2T, NDUFS2, PSMB6, SLC23A1, OR7C1, DDX43, INAVA,
NASP, NAIF1, LYPLA2, LRP1B, TUBB2B, IGLON5, DMRTB1, MRPL13, LRRC4B, MAP1S, MAN1C1, PCGF2, EIF4A3, ICOSLG, RBM8A, MPP3, TUBB4B, SLC39A7, UQCC5, CHST2, RIPPLY1, SEPHS1, TMEM208, DPP10, NCBP2AS2,
MRM2, GLMP, PER1, CARHSP1, DUSP4, PRAMEF6, TMEM238, ITGB3, APRT, SF3B6, DACT1, ZNF723, RASAL2, EBNA1BP2, UTP14A, CCR7, ENSA, GBX2, SLC24A4, FABP3, PODXL2, SYCP2, RGS4, LRRFIP1, NPM3,
EIF3D, TRNP1, TTYH3, FRG2C, CTU2, RCC1, LIMS3, FGFR3, HLA-DQA1, ZNF717, CDK12, CLDN4, EIF1, ZFP3, TNFRSF10B, A4GALT, NOP56, CTNND2, ABCG2, NDUFB11, TRIM28, ARHGAP28, HLA-DOA, CSRP1, JARID2,
MID1IP1, GNG8, GCLC, SEPTIN3, RASL11B, ST6GAL1, PCDHGC4, GMPR, SHISA2, CKB, SFRP2, C19orf85, RPL15, FUNDC1, TIMM50, KLF4, AP1M2, PPP2R2C, QPRT, UBE2Q1, IGFBP5, PVALB, BICD1, VSIG10, L1TD1,
RMND5B, RPL39L, PRSS21, ABHD11, PRSS8, S100A14, METTL13, HAX1, TEX13C, MT1H, UNC119, LPIN1, ZYX, CEP135, AAR2, RBBP5, AAMP, MIEN1, ATP1A3, FGFR4, APOC1, MEIOB, LRRC63, ADRM1, KCTD15,
ARPC4-TTLL3, DDX56, SOX2, ZNF600, UBAC1, TAX1BP1, DNTTIP1, RPL22L1, ERICH6B, FGFR1, UBE2S, DPF1, EXOSC4, CYP2S1, PCED1B, ZMYM3, DNAJB12, RPL36A, RPS2, EDEM2, U2AF2, FAM222B, RYR3, TLE5, RIMS3,
SEC61G, SLC25A29, EPHA1, ZNF528, TMEM107, RPP25, CDC20, DPPA3, ATP5PF, ANAPC16, SYNGR3, JAZF1, XYLT1, RPL18A, SLC34A2, HNRNPF, PIM2, NAPSA, NEFH, MEA1, MTA1, NANOGP8, RPL36, COL9A1, LARP1B,
SERF2, PPP2R1A, CCDC190, TMEM183A, ZNF208, RPS19, SEZ6L2, UNC5B, DNASE2, RPL27A, FNDC10, KCNN1, H3-3B, KLK13, CXXC1, PWWP3A, RPLP0, FGF4, TTYH2, COMMD7, SERINC3, GET3, PPP1R1B, PCDH10, DOLPP1,
KDR, DDX27, PEBP1, PLEKHH3, IDH1, EPHB3, PHB1, ZYG11A, DOK5, FMNL1, PFDN5, HMGA1, USF1, VNN2, COX4I1, MT1G, HNRNPA0, TSPAN7, TRAPPC5, PLA2G5, C1orf122, SSR2, SLC6A3, SLC25A44, ACE,
AURKAIP1, APOB, MALSU1, RAB7A, SOX12, TRO, NATD1, CA4, MRPS26, PIANP, CMAS, RALY, CACNA1B, DBI, PTMA, SPINT2, HNRNPA2B1, MAD2L2, MAP7D2, CAMKV, UPP1, CRYBG1, HMCN1, RNF212, PRRT3,
HPDL, KLF18, COQ8A, TMED1, FRAT2, WDR54, RPS5, PLA2G2F, ZNF784, EIF3G, TYSND1, ADA2, SETD6, LEUTX, BAHD1, PITPNM2, MRPL32, RPS15, FOXD3, UQCRHL, SYT17, RPL5, SCAMP3, HOMER2, FBRSL1,
OLIG3, SPRY4, ALDOC, MRPS5, UNC5A, PPP1R12C, AP5Z1, ETV1, RPL11, EYA2, MTMR14, RPS3, ZNF22, SEZ6, CHST13, SMPDL3B, DLL3, IGFBP3, DVL2, YY1AP1, ZNF296, CFAP410, PTPRZ1, LANCL2, STOM,
ADGRE1, PTH1R, TSFM, PSMA7, NUDT11, KCTD5, CHERP, VGLL1, LLGL2, LOC112694756, PLEKHO2, PPY, MAGED2, HRH3, FAM9C, GCHFR, TMED4, CFAP95, BAIAP2L2, TIMM13, DKC1, PGM1, SGK1, IMPDH2, HNRNPDL,
KCNAB3, AGPAT2, PIP5K1A, TBC1D24, PRDX1, MRGBP, LHFPL3, MROH8, PRSS23, PTPMT1, FN1, RAB17, CBX6, MARCKSL1, RPS14, COX6C, SLC30A2, KLF17, EFNB1, DNMT3L, CIAO2B, PCK2, BRSK2, CHCHD2, APLP1,
CSH1, DCLK3, OXLD1, CDK4, TERF2IP, BTNL9, ADCY1, PGAP4, PHC1, PDHB, CCR3, CYP1A1, GPKOW, ATP5IF1, GET4, MNX1, DND1, ZNF578, TMEM200A, BICRAL, CD320, ADGRG2, NELFCD, ZNF821, FLOT1,
RGN, ASS1, HAS3, ESRP1, TRIM43, ECSIT, CHCHD10, ARRDC2, MIX23, EMILIN1, TADA3, PHF5A, CERCAM, EFNA2, CCDC12, TLCD3B, GFUS, NEURL1, TOR3A, IL34, NEFM, PPP1R8, DDX39A, DNAJC17, NOP53,
RAMAC, PDZD4, SHISA5, TRDN, TLE2, SEM1, NECTIN4, CBX4, MALL, PTPRG, APEH, CCDC106, SNX8, TBC1D23, MAGEL2, KCNK12, PSMD4, KDM4E, FBN3, DDOST, CACNA1H, ARHGEF25, PSMC4, HEXIM1, CDC42EP4,
SHANK1, IGSF9, PELI1, PPP1R42, FAM222A, TUBB4A, TEX15, HMX1, PRAMEF14, RPLP1, RPS24, MAP2K2, HAS2, NLRP7, PLEKHJ1, SLC3A2, YKT6, SEMA6C, POLR3D, CBLN1, ALPK3, UTP3, HDHD5, GAD2, COX14,
SUSD2, NEIL1, RASD1, THBS1, DCAF8, TAF4, SCAMP4, RPS8, NCCRP1, SPRY3, RASIP1, TMEM141, UBA52, MRPL38, ZSCAN18, STARD3, PRXL2A, PABPC4, DOCK6, USP53, METTL3, PTPRS, STARD8, TMEM97, PRPF3,
SARS2, HDAC5, NLRP2, NCAPG, LRRN4, RPA3, TMEM160, BST2, TRAF7, RPL18, NSUN5, RTBDN, KRT18, BICDL2, RPS10, FAM117A, H3Y1, TLE6, PMVK, ERBB2, ACSM2A, IDH3B, FAF1, CRLF1, RPS18,
HUS1, BOLA2B, RGS2, VPS72, TTC1, SCARA5, PRRT1B, JTB, SLC25A37, ECI1, POLR2F, TRANK1, RPL12, TPRX1, UNC13A, AKAP1, RPL8, OLFM2, SPPL2A, PIK3R2, NR1H2, BSG, SHMT2, GPX4, ACP3,
OAT, TUBA1C, ACTL8, CFAP36, COX5B, TSPYL2, FOXH1, ITGB4, REEP6, GTF2F1, NOSIP, DPPA5, VENTX, ARF1, RBM5, TRH, POLR2E, MTX1, NAA50, PSD2, ADD2, TMUB1, RPL7A, DLX4, SOX13,
ST8SIA3, ZNF676, TSEN54, SNRPB2, WARS1, NFIX, CLDN7, KCNC3, CHURC1, BRD1, ATP2A3, DERL1, ZSCAN10, SLC39A12, STUB1, KHDC1L, TMEM108, AASS, IVL, RPL10A, FXYD6-FXYD2, ALKBH7, IKZF4, NRROS, ATOSB,
PLPPR3, TCF7L1, FAM124A, CD70, KIF12, CD24, WDR74, ITPK1, COA1, NELFE, NAT8, TMEM106C, TJAP1, GABRQ, NUDT10, UTF1, GAPDH, MRPS21, ISY1-RAB43, MRPS17, PROSER3, UQCRQ, QRICH1, SLC7A8, PFDN6,
RRP9, LSM7, TACC2, RBFOX3, NCDN, RTL9, STEAP1B, MYD88, WDR13, MUC19, EN1, CYB561, ALPG, AFG1L, GOLGA8Q, MAP7D3, RPS9, TDRD1, GRAMD1A, ELAVL3, SNRPD2, NDUFA13, ZNF791, TRIT1, PDGFA,
QPCT, ETV4, NOP16, PCSK9, CLEC4D, WDR55, NDUFS5, RESF1, SCAND1, CBX8, PLPP1, CENPS-CORT, PYCARD, ZSCAN2, GNAS, TBCB, HORMAD1, COL9A3, SNRPB, NPL, MCRIP1, PRDM14, CGAS, TNRC6C, CDK7,
RABIF, PRAMEF15, NXPH4, TRIM43B, NUDT1, PDE12, RPUSD3, RPS17, SEPTIN6, RPL36AL, C11orf98, SEMA6B, NCKIPSD, RSL24D1, MTSS1, ALX4, NDUFS7, CNRIP1, VWDE, COL26A1, USH2A, TMEM147, CFH, CACNG7, NGFR,
DNMT3B, OAZ2, COX20, C1orf21, ZNF875, SUMF2, ADGRL1, BAIAP3, ARID3B, GDF3, PPM1N, ETV5, B4GALNT1, TDRD15, C12orf57, DIRAS1, COX8A, DNAAF3, UQCRB, TMEM150C, PDK4, SLC4A8, ZNF593OS, TNNT1, NPW,
PALM, ZNF585A, VOPP1, UNG, OTUD5, NEK8, CTSF, POU5F1, RNASET2, OTOP2, RPL13A, PPP1R35, RXRB, PRPH2, TMEM266, VPS26C, FCHSD1, RPS27, SLC52A2, NFATC2IP, LEPROTL1, ATXN3, PIP4K2C, SLC52A3, CLEC6A,
EIF2S2, NMNAT2, PKMYT1, ERVH48-1, SPRY2, NMRK2, JMJD8, EVA1C, ZCCHC14, RAP1GAP2, CELSR3, HOXC13, DDR2, KDM4A, JOSD2, PLCB4, ISG20L2, TFCP2L1, KRR1, LSR, ELAVL4, PPIA, NGEF, GPR37, SLC7A3,
LOC102724560, POLR2I, RPL19, PMEPA1, SP8, RPRD1B, APOE, MAPK4, FAM32A, DNAJA3, LASP1NB, EMD, PRAMEF5, MRPS34, THOC6, E2F1, PAX5, SCNN1B, MRPL9, HAPLN1, TUBB2A, B3GALT1, FBL, RACK1, CPSF1,
HDAC7, APEX2

Study: GSE172458
